# Type 2 diabetes mellitus C0011860 mouse GSE642 sample 320

Organism: Mus musculus
Source: Enrichr library Disease Perturbations from GEO
Set type: genes differentially expressed in disease samples or models against controls
Resource: http://www.ncbi.nlm.nih.gov/geo/

Up-regulated or higher (294):
Abcg2, Acaa2, Aco2, Acss1, Actb, ADSS, AI506816, Ak3, Akr1a1, Akr1c13, Aldh1a1, Aldh1a7, Aldh2, Aldh9a1, Aldob, Alpl, Anp32a, Ap1s1, Apoe, Aqp2, Arf5, Arl2bp, Arpc3, Atp1a1, Atp1b1,
Atp4a, Atp5f1a, Atp5f1c, Basp1, Bhmt, Btg1, Btg2, Ca2, Calb1, Cat, Ccnd1, Ccng1, Cd164, Cd24a, Cd63, Cdk16, Cdo1, Cdr2, Cebpb, Cfl1, Chchd10, Chchd3, Chpt1, Cirbp, Clcnka,
Cldn2, Cldn4, Cltc, Clu, Cnn3, Cox5b, Cox6a1, Cox7c, Scp2, Ctrb1, Ctsd, Cyc1, Cyp24a1, Cyp2a5, Cyp2d12, Cyp2d26, Cyp4a10, Cyp4a14, Dbi, Ddc, Ddit4, Defb1, Dhrs1, Dlst, Dnaaf10,
Dnajc7, Dnase1, Dusp1, Dynll2, Eef2, Efhd1, Efna3, Eif3j1, Eif3k, Eif3m, Eif4a2, Errfi1, Esd, Etfa, Fahd1, Fam151a, Fbp1, Fkbp1a, Fkbp2, Fkbp5, Fkbp8, Fmo1, Foxo4, Fscn1, Fth1,
Ftl1-ps2, Furin, Gabarapl1, Gapdh, Gas6, Gatd3a, Gc, Ghitm, Gldc, Glo1, Glrx, Gltp, Glud1, Gm11847, GM19491, Gm4983, Gnai3, Gng5, Gpi1, Gpr27, Gpr50, Gpx1, Gpx3, Gpx4, Gsta2,
Gstk1, Gsto1, Gstz1, H1f0, H2-T13, H2az1, H3f3a, H3f3b, Hadh, Hao2, Hba-a1, Hbb-b1, Hbb-b2, Hdac6, Hgs, Hint1, Hnf4a, Hnrnpl, Hoxd8, Hsd17b4, Id2, Idh1, Ier3, Ift88, Igf1,
Immt, Inpp4a, Itm2b, Jund, Klk1, Klk1b1, Klk1b16, Klk1b22, Klk1b5, Klk1b9, Kng1, Krt86, Krtap5-1, Lamp2, Laptm4a, Dld, Lgmn, LOC67527, Ly6c1, Mal, Man2a1, Map1lc3a, MARC2, Mef2d, Mfge8,
Mgst1, Mgst3, Mir686, Morf4l1, Mrpl30, Mt1, Mt2, Mt3, Myh9, Ncoa4-ps, Ndrg1, Ndufa13, Ndufb8, Nfe2l1, Noct, Nr1d1, Nudcd3, Nudt4, Or13j1, P4hb, Pah, Pcid2, Pck1, Pcolce, Pdia3,
Pdk4, Pgrmc1, Pim3, Pkm, Pla2g1b, Plekhb2, Plin2, Plk3, Pnpla2, Ppara, Ppp1r18, Ppp2r5a, Prdx3, Prdx6b, Psmb5, Pter, Ptma, Ptp4a1, Pxmp2, Qdpr, Rab5if, Rabac1, Rbbp7, Rbm3, Rcan1,
Reep6, Retreg1, Rhoa, Rhob, Zfp36, Rpl37a, Rpl7, Rpl7a, Rraga, Rsph1, Rtraf, S100a10, S100g, Scd1, Sct, Sdhd, Serinc3, Sgk1, Spp1, Skp1, Slc12a1, Slc12a3, Slc25a15, Slc25a25, Slc25a4,
Slc25a5, Slc34a1, Slc3a1, Slc3a2, Slc4a4, Slc7a8, Snx9, Sprr1b, Sprr2e, Stom, Suclg2, Sult1d1, Surf4, Tagln2, Tfcp2l1, Timm23, Tkt, Tm9sf2, Tmed7, Tmsb4x, Tmx1, Tpi1, Tpt1, Tsc22d1, Tspan9,
Tubb2a, Txnip, U2af1, Ubb, Ubc, Ube2l3, Ubl3, Ubqln1, Ugdh, Ugt1a10, Uqcr11, Uqcrb, Wdr1, Wfdc2, Wsb1, Ywhaq, Zc3h3, Zfand6, Zfp36l1

Down-regulated or lower (306):
Slc7a7, Slc22a6, Sec61b, Rplp0, H3c14, Smdt1, Tmem223, BC004004, Trim28, Ephx2, Mpp1, Ghr, Ran, Alox15, Psma6, Krtcap2, Sdhaf1, Ndufs5, Fah, Nit1, Rpl34, Rps3, Galnt11, Gorasp2, Slc15a2,
Hspa9, Uqcrc2, 2210419D22Rik, Acy3, Sem1, Bud31, Serpina1c, Pth1r, Slc6a18, Hgd, Slc7a9, Rpl3, Mrpl18, Prss8, Rsrp1, Mdk, Ech1, Jtb, Pzp2, Higd2a, Ubl5, Ugt2b5, Hsp90b1, Atp5pf, Gatm,
Rpl23a, Slc25a11, Tmed4, Ly6e, Hsd17b11, Acsm2, Xpr1, Nr1h4, Inmt, Larp4b, Copa, Nudt19, Dpm3, Selenot, Ankrd13c, Arln, Tmem176b, Ndufb5, Oxct1, Gm10221, Tcn2, Hspa1a, Ctsh, Slc22a28, Myl12b,
Mfsd1, Ewsr1, Rpl28, Rnf10, Lamp1, Ppdpf, Hsd3b2, Atp6v0c, Cmtm6, Gpr137b-ps, Dync1h1, Rps7, Pdha1, Miox, Atp1b3, Cystm1, Cisd1, Serpinf2, Micos10, Eif4a3, Top1, Hsp90aa1, Lrp2, Ly6a, C1qtnf3,
Hsph1, Myl12a, Fam98a, Csad, Hspa8, Papss1, Csnk1g2, Taf10, Acaa1a, Ybx1, Adh1, Cyp4b1, Slc22a2, Atp5f1e, Ergic3, Tmem176a, Gjb2, Cog6, Arl6ip1, Cd74, Dxo, Csrp2, Fdx1, Sqstm1, Dynll1,
Rps27rt, Ndufc1, Atp11a, Dnaja1, Degs2, Tmem150a, Tpp1, Ahcyl1, Cyp4a12b, Rpl13, Atox1, Isoc1, Sod1, BC031181, Ppp1r21, Kap, Napsa, Nhp2, Ndufs1, Sat1, Ppib, Rps27a, Eng, Sdc4, Ncbp2as2,
Neu1, Pcyt2, H6pd, Txn1, Pdk3, Cyp2e1, Rack1, Vkorc1, Clptm1, Tmem234, Neurl4, Ptov1, Ggct, Rpl6, Slc17a1, Rps18-ps6, Uqcrq, Epn1, Ndufab1, Pnp, Slc27a2, Dpp7, Rpl18, Slc22a12, St6galnac2,
Cideb, Ccdc6, Pdzk1ip1, Snx3, Galnt1, Psmd4, Grcc10, Glrx3, Hmgn1, Med28, Keg1, Amacr, Dock9, Ndufa9, G6pc1, S100a11, Rps6, Tmx2, Pabpc1, Acsl5, Pkp4, Rps11, Rpl27a, Uqcr10, Arf1,
Eno1b, Rps28, Proc, Rabggta, Nckap1, Phyh, Rps26, Hnrnpm, Rnf181, Akr1c21, Bmi1, Idi1, Nbr1, Tm9sf1, Romo1, Cyp7b1, Gk, Pcbd1, Rpl19, Vamp8, Trappc2l, Lpl, Aldh3a2, Dao, Rps15a,
Cdh16, Ldha, Gspt1, Prdx5, Ces1d, Ren1, Hsp90ab1, Fhl1, Hsd11b1, Slirp, Timp3, Tmem119, Rps23, Hibadh, Me1, Odc1, U2af2, Atp5mk, Psmb3, Rps3a1, H2-D1, Rpl41, Slc9a8, Ethe1, Slc22a30,
BC026585, Nherf1, Ndufb11, Folr1, Tmem14c, H2af-ps2, Gnas, Ndufs6, Acadm, Reep5, Ak4, Rps2, Acta1, Rpl37, Echs1, Egf, B2m, Slc25a39, Serpina1b, Abcd3, Anapc5, Cox17, Hmgcl, Cndp2, Rpl8,
Hspa1b, H2bc4, Atp6v0e, Pigr, Glmp, Tst, Prdx1, Tpmt, Hpn, Fgf1, Akr7a5, Rnf14, Uqcrh, Coq9, Hint2, Gps1, Dscaml1, Cpt1a, Gcdh, Ywhaz, Nek7, Gclm, Slc51a, Rnpepl1, Sod3,
Rer1, Ube2r2, Cyb5a, Wdr83os, Gm2a, Hsd3b4

Study: GSE642
